Gene set: GSK3B KD human GSE35200 sample 212
Species: Homo sapiens
Database: Enrichr library Gene Perturbations from GEO
Study: GSE35200
Set type: genes differentially expressed after knockdown, knockout, mutation or overexpression of the named gene
Resource: http://www.ncbi.nlm.nih.gov/geo/

Up-regulated or higher (295):
DYNLRB1, ATP6V1E1, PLP2, PCLAF, RPL41, NCF4, LAPTM4A, RPL13A, NCAPD2, SNX3, RPS18, ACAT1, LCP1, PSME2, RPS16, RPLP2, SPG21, RRAGC, RPL3P7, ARL6IP5, RBBP7, LYN, TMSB4X, HLA-C, TIMP1,
LY86, ATP6V1F, RPL22, NOP53, ATRAID, LGALS1, HCK, CTSH, CTSA, LAPTM5, BZW2, NPC2, NXF3, EIF3L, ACTR2, RPLP0P6, SASH3, IMPDH2, RAP1A, TYMS, MAN2B1, NCAPG2, TUBA1B, RHOA, LITAF,
MT2A, RPL14, RPL39, RPL37A, SQOR, RPLP0, RPL7A, EEF1G, COX8A, GPR183, RASSF2, CYFIP1, PITPNC1, CREG1, LDHB, SUPT16H, DCTN3, EIF3G, ETHE1, ATP6AP1, KBTBD11, NDUFB2, VPS26A, RAC1, NDUFA3,
HEXB, RPL23A, AP1S2, ARL8B, RPL8, F8A1, ATP6V1B2, DAZAP2, TPX2, CCNA1, XAGE3, SCP2, COMMD8, MCM2, AARS1, FTL, COX6A1, NCOA4, PSMB4, CLTA, CT45A3, RAB20, NARS1, CCNI, PPT1,
EEF1A1, H3P6, ANXA6, S100A4, ATP6V1H, NME1-NME2, VIM, EIF4A3, ATP5PD, CIB1, MKNK2, HMGB1, RPS21, RNH1, GAPDH, RPS20, ACTG1, RPS28P4, DCXR, RPS11, MYD88, LYZ, SLC25A5, CD93, RPS4X,
RPLP1, GPX1, PRC1, OXA1L, B2M, ADA2, HSD17B10, SET, PBK, CCT5, H3P16, SUCLG1, PTP4A2, VAMP3, TPT1, SH3BGRL, SND1, RAB11A, FAM111A, NEDD8, RPS13, LOC653888, PDCD6IP, RPL10A, PTTG1IP,
SRGN, TYROBP, RPL27, GABARAP, NAGK, WDR83OS, CES1, NDUFA13, NSMAF, TUBA1C, PTTG1, RPL4, ASAH1, UBE2V1, TKT, CCNB2, FTH1P5, ARL6IP1, EIF3F, EIF4A1, EIF3D, COX6B1, ACTR3, TOP2A, NAP1L1,
MPC1, MYL6, RPL18A, ANP32B, ANXA2, RNPEP, SNRPB, PCNA, POLR2G, CPNE3, CSTA, PUDP, PGM1, MGST3, DYNLT1, ATP5F1A, FTH1, EEF1DP1, ARPC5, RPS15A, SMC1B, RPL12, CORO1C, RRAGD, MAPRE1,
DYNC1H1, GMFG, GPNMB, IPO7, HEBP1, MCTS1, ID2B, LGALS3, ID2, MORF4L1, GPX4, MTCH1, CD48, HNRNPA1P50, PNRC2, MT1E, PRNP, RAC2, RPS27, H4C3, GNPAT, H2AZ2, EIF3CL, IFI30, QARS,
RAB8A, PLEKHB2, ATP6V0D1, RPS9, HLA-B, BLCAP, M6PR, HSD17B4, RNASE2, FCER1G, ATP1B3, VTI1B, PPP1CC, PSAP, ATP6V0E1, RPL15, RNASE3, FUCA1, EEF1D, CYB5R3, NUSAP1, HUWE1, VAMP8, RPL13, SLC25A6,
NBPF15, CMPK1, SRP14, DECR1, RPL10, SEC11A, S100A10, IGBP1, CARS1, INTS13, PSME1, AP2S1, UQCRH, TUBB, PGD, TMEM230, ANXA5, CAPG, NONO, RPS19, TUBA4A, CSTF3, NIPSNAP2, KIF2C, TCEA1,
SLC25A3, RAB1A, RPL19, JAK1, CREB3L2, PALM2AKAP2, HMOX1, TALDO1, RPS29, GLRX5, KIF4A, ITGB2, CD63, UXS1, TXNIP, CERS2, HLA-A, ALDH9A1, RPSA2, BLVRB

Down-regulated or lower (305):
ABCE1 ACADM ACAT2 ACSL3 ADI1 AGPAT5 AK2 ALDOA ANKRD27 ANP32A APEX1 ASS1 ATF4 ATP5F1B ATP5F1E ATP5IF1 ATP5MC3 ATP5ME ATP5MF ATP5PB ATP5PF ATP6V1G1 AZU1 B4GALT5 BAG5
BCAP31 BEX1 BMI1 BOLA2 BTK C1QBP C8orf33 CACYBP CANX CAT CCL5 CCT3 CCT4 CCT6A CCT8 CEBPA CEBPZ CHSY1 CITED2 CKS2 CLEC2B CLNS1A CMTM6 CORO1A COX5A
COX6C COX7B COX7C COXFA4 CS CSGALNACT2 CST7 CTSC CTSG CYCS CYP51A1 DBF4 DCTN6 DDX18 DDX21 DDX5 DHCR24 DHCR7 DLD DPM1 DYNC1I2 DYNLL1 EAF2 EBNA1BP2 EEF2
EIF2S2 EIF3B EIF3E EIF3H EIF4A2 EIF4EBP1 EIF4G2 EIF4H ELANE ELAVL1 ERGIC2 ERH FABP5P2 FADS1 FAM3C FDFT1 FDPS GARS1 GCLM GET1 GLB1 GLO1 GNG10 GOLGA8EP GSK3B
GSPT1 GSTP1 GTF2A2 H2AZ1 HAT1 HIGD1A HIRA HMGB2 HMGN2 HNRNPA3 HNRNPDL HOXA10 HSP90AA1 HSP90AB1 HSP90B1 HSPA5 HSPA8 HSPA9 HSPD1 HSPE1 HSPH1 IDH1 IDI1 IFITM2 IGFBP2
ILF2 INSIG1 ITGA4 LDHA LMNB1 LOC643576 LOC652826 LOC653972 LOC728672 LOC728900 LOC730107 LRRC59 LSM6 LSM7 LUC7L3 LYL1 LYRM1 MCM6 MEIS3 MIF MLEC MMADHC MORF4L2 MRPL15 MRPL3
MRPL9 MS4A3 MSMO1 MSN MTERF3 MTHFD2 MYC NAA15 NAA50 NACA NAE1 NDUFAB1 NDUFAF4 NDUFB11 NDUFB4 NKG7 NMI NOC3L NOP10 NOP56 NUCB2 NUP153 ODC1 OLA1 P4HB
PABPC1 PCNP PDHA1 PDIA3 PDIA6 PDK1 PFDN6 PFN1 PGK1 PLAC8 POM121 PPIA PPIB PPIF PPP1R14B PPP3R1 PRDX1 PRICKLE4 PRMT1 PSMA1 PSMA3 PSMA6 PSMB6 PSMD6 PSMG1
PTDSS1 PTMA PTMAP8 RAB31 RAB5IF RAB6C RAN RBBP4 RGS19 RNF138 RPF1 RPL11 RPL17 RPL24 RPL26P36 RPL30 RPL32 RPL34P27 RPL36 RPL37 RPL5 RPL7 RPL9 RPS17 RPS23
RPS25 RPS26P25 RPS27A RPS27L RPS3A RPS3AP5 RPS6 RSL24D1 S100A6 SARAF SATB1 SCD SEC61G SERBP1 SERPINB1 SERPINB2 SERPINE2 SF3A3 SINHCAF SKIC8 SKP1 SLC39A14 SLC7A5 SLIRP SMG1P5
SMNDC1 SNRPD2 SNRPD3 SNRPE SNRPF SNRPG SOD1 SORL1 SPCS1 SQLE SRM SRP72 SRP9 SRSF1 SRSF11 SSB SSBP1 SSR1 STK26 TAX1BP1 TCERG1 TCP1 TDG TFRC THOC7
TIMCC TM9SF2 TMA7 TNFRSF1A TOMM20 TOP1 TOP2B TRAPPC2L TRMT5 TSPAN3 TUBA1A TXNDC5 TXNDC9 TXNL1 U2AF1 UBA3 UBE2E1 UBE2M UBE2N UBE2NL UBE2V2 UBL5 UQCR10 UQCR11 UQCRFS1
UTP11 VDAC3 XPOT YWHAB ZFP36L2
